Organism: Homo sapiens
Source: Harmonizome dataset Tahoe Therapeutics Tahoe 100M Perturbation Atlas
Set type: drug perturbation
Association: gene-drug perturbation associations by differential expression of gene following drug perturbation
Measurement: gene expression by RNA-seq

Increased expression (100):
ZMYND8 TXNIP ELF3 PTBP3 B2M MACC1 ZKSCAN1 SPTBN1 EGLN3 TMC5 TOP2A B4GALT5 P4HA1 CPEB4 SLC12A2 YWHAZ RNF149 STK24 SPATS2L IL20RA MEIS2 DSTN CMPK1 BPTF PATJ
LOC102724023 MYO1E TMEM51 PDIA3 RAB6A ARL6IP1 UBR2 ARHGAP5 SYNE2 MINDY2 SMC4 ENO1 DSPP RAB11FIP1 ERBIN ATP1B1 KLF3 OCLN ARGLU1 ABHD2 MKI67 PTEN TMEM62 RHOBTB3 EHF
DSCAM EPS8 EPCAM NMU MPHOSPH8 KMT2E PLOD2 PTMA NCOR1 MAP3K20 TPM4 ITGA6 GPCPD1 LRCH1 PHACTR4 IFNGR1 PRELID2 NT5C3A GOLGA2 IFI27 OGA KLF5 GCC2 ST14 TAOK3
ERC2 ERRFI1 KTN1 GBP2 FHL2 NPEPPS GBE1 HIF1A STAT3 CSNK1A1 PABPC1 UBE2H KLF6 SCAF11 SBF2 KRT19 RUNX1 GGNBP2 ZNF395 ESRP1 UGCG GFPT1 KPNB1 DNM2 RPS6

Decreased expression (100):
INTS6 GMDS RNF213 STAT1 ANXA2 DNAJC15 CYP3A5 RIGI PLSCR2 RSAD2 HCN1 SQSTM1 ZSWIM6 EGR1 SP100 LMO7 MX1 DDX60L RAB7A LAMA4 HSPA5 TM4SF19 SMAD3 PLSCR1 FTH1
SHB GCLC MX2 ANKRD10 UBAP2 ERN1 NABP1 P4HB PKM HKDC1 OAS3 ASPH IFIT3 VCL GULP1 MAP7 EPHB2 ALCAM MCL1 MCTP1 SDC4 CHST11 FBXO39 ARHGAP26 MSI2
POU2F2 VMP1 HOMER1 BTBD9 CATSPERB AGAP1 EPSTI1 CTNNA1 DDX60 PHF3 HNRNPA2B1 EXT1 MUC20 OAS2 HSPH1 STS SAMD9 TRIO DSCAML1 APP POLR2A IFIT2 SLC7A11 FOSB TNFRSF10B
HNRNPH1 EEIG1 TSHZ2 CAMK2D PRKCA SDCBP GAPDH AKAP13 NFAT5 RCOR1 TNS4 ZNF292 FNIP1 LARP4B FOS SIL1 HLA-C ANKRD11 OAS1 DDIT3 POF1B PPP6R3 SLC20A1 SLC2A1 CRIM1

Set: Dexamethasone_COLO 205
Dexamethasone perturbation in COLO 205 cell line (Tahoe Therapeutics)
